SIK1 knockdown 96h HCC515
Homo sapiens, Enrichr library L1000 Kinase and GPCR Perturbations

Set type: genes differentially expressed after knockdown, knockout, mutation or overexpression of the named gene
Resource: https://clue.io/

Up-regulated or higher (300):
ABCC9, ACBD4, ACOX1, ACSL6, ADAM18, ADCY1, ADCY6, ADGRF1, ADRA1A, ADRA1B, AGAP2, AKAP4, AKAP9, ALK, ALX3, ARHGAP4, ARHGEF26, ARID5A, ARSD, ATG9A, ATP1B4, ATP2B3, ATP6AP2, AVPR2, AXIN1,
BAZ2A, BMP3, BTN2A1, BTN2A3P, BUB1B, C10orf95, C5AR2, CAMKK2, CAPN10, CASP2, CCDC121, CCDC144A, CCDC87, CCR9, CDK13, CELF1, CHD2, CHRNA4, CMKLR2, CNOT4, CNOT9, COL19A1, CRACDL, CRIP1, CRYGA,
CRYGB, CYLC1, CYP2B6, DAB1, DDO, DDX42, DENND6B, DLGAP2, DLX4, DMAC2L, DNPEP, DYRK1B, EDA2R, EEF1B2, ELOA2, EPHB2, ERBB3, ERC2-IT1, ESS2, EXOSC1, F10, F2RL3, FAABTP, FAM174B, FAM182B,
FAM186A, FAM66D, FAM76A, FBXW10B, FBXW4P1, FCF1, FETUB, FLJ11292, FLJ11710, FOXB1, FOXL1, FSCN2, FUBP1, FZD8, GABRB1, GALR1, GCDH, GCKR, GDF11, GFER, GGPS1, GNAI2, GNPTAB, GOLGA8G, GPER1,
GPR135, GPR32, GRIA3, GRIK3, GSTT4, GTPBP10, H1-1, H2AC15, H2BC3, H3-4, H4C1, H4C8, HERC6, HOXD9, HPS6, HS3ST3B1, HTR6, HUNK, IDUA, IGHA1, IL12RB1, IL2, IMPG2, INPP5B, IQCK,
IQSEC3, ITGAE, IZUMO4, JAK3, JPH3, JUND, KIAA0087, KIAA1661, KIR3DX1, KLHL24, KLRA1P, KNL1, KRT33A, KRT84, LAGE3, LARP7, LCMT2, LOC100130741, LOC100131298, LOC100294145, LOC100507164, LOC400084, LOC647070, LPAL2, LPL,
LRRFIP1, LRTM1, LUZP1, LYRM9, LYZL6, LZTR1, MAML1, MAVS, MEOX2, MFSD11, MGAT3, MGAT5, MKRN3, MKRN7P, MLLT1, MMP27, MRPS18C, MTRF1L, MUSK, MYCNOS, MYO5A, MYO7B, N4BP2L2-IT2, NACA, NBR2,
NDUFAF5, NDUFB4, NDUFB7, NEU2, NOP14-AS1, NOTCH1, NR1I3, NR2C2, NR2E1, OR10H2, OR3A1, OR7E24, OSBPL10, PAX3, PCDHGA11, PCDHGA8, PCNX2, PHF2, PHKG1, PIK3R4, PKD2L2, PLP1, POLG, POLR2J4, POU2F1,
POU3F4, PPP1R10, PRDM9, PRKCQ, PRR34, PSPN, PTGS2, PURG, PYGO1, RAB11FIP3, RAP1GAP, RBM48, RBM5, RECK, RETREG2, RMDN3, RNF122, RNFT1, RORB, RPL13, RPL19, RPL3, RPL35A, RPL5, RPP38,
RPS13, RPS15, RPS2P45, RRM2, RRN3P1, RRP8, S100A4, SAA3P, SAGE1, SARDH, SCN10A, SFI1, SH3BP2, SHANK2, SIRT4, SLC10A1, SLC25A30, SLC38A2, SLC66A3, SLC7A4, SLC7A5, SLCO1A2, SLCO1B1, SMARCC2, SNX29,
SNX29P2, SOX1, SP100, SP2, SPDEF, SPG11, SPPL2B, STK11, SUN1, SYCP1, SYF2, TAF4, TAF9B, TAOK2, TAPT1, TBX2, TGFBRAP1, THTPA, TINF2, TKFC, TMSB10, TPP1, TPT1, TRIO, TRMO,
TRMT9B, TSC2, TSR3, TULP1, UBA7, UBE2O, USE1, USP2, USP34, WAS, WNT16, ZBTB40, ZFYVE9, ZHX3, ZNF142, ZNF205-AS1, ZNF277, ZNF287, ZNF3, ZNF362, ZNF493, ZNF500, ZNF771, ZNF814, ZSWIM1

Down-regulated or lower (300):
ABCG4, ACKR5, ADAMTS7, ADCY10, AIRE, ALOX12B, ALOXE3, AMBRA1, AMELY, ANAPC10, ANKRD26, ANKS1B, ANP32CP, AOC2, AP4S1, ARR3, ARSB, ASAP3, ATG10, ATP6V0A2, AVP, B4GALT7, BARX2, BCL2, BLZF1,
BPY2, BRCA1, BRD7P3, BRF1, BUB1, C1orf159, C22orf46P, C3orf36, CACNA1I, CCDC28B, CCDC57, CD207, CDC25A, CDKL5, CEACAM3, CEMP1, CENPO, CEP164, CFAP74, CHRNA10, CHRNE, CNGB3, COL4A1, CPT2, CRYBB2,
CYP19A1, CYP7B1, DCTN5, DDAH1, DDX47, DGCR5, DHX57, DKFZP434A062, DMWD, DNA2, DNASE1L2, DOHH, DPH2, DPYSL4, DRD3, DRD4, ECH1, ELAC1, ELAVL3, EMC1, EMSY, ENDOU, ENTPD7, EPN1, EVPL,
EXOG, EXT1, FAM149B1, FBXO24, FGF21, FIRRM, FKRP, FN3K, FNDC8, FNTB, FOXE3, FOXN1, GABARAPL3, GATB, GCN1, GJB3, GJD2, GLI1, GLRX, GLRX3, GNAI3, GNRH2, GOSR2, GP5, GPR107,
GPR21, GRIN2B, GRK1, GTF2A2, GTF3C2, HLA-DOA, HNRNPA3P1, HOXA3, HRH3, HS3ST1, HTR1E, HUWE1, HYAL3, HYAL4, HYDIN, IBTK, IDE, IGH, IGHG1, IGLV6-57, IKZF4, IL36R, INHA, INSRR, ISG20L2,
JPH2, KCNK7, KLHL18, KPLCE, KRT2, KRT23, KRT37, KRT38, KSR1, LCE2B, LHX5, LIM2, LINC00474, LOC730227, LORICRIN, LY6G6C, LY6G6E, LZTS1, MAGOH2P, MAP3K10, MAP3K9, MAPRE3, MC5R, MCPH1, MED8,
MR1, MRPL13, MTMR1, MTMR8, MTNR1B, MTO1, MTOR, MVD, MYL10, MYL7, N4BP2L1, NCBP1, NEURL1, NEUROG3, NKX2-8, NKX6-1, NOX5, NPHP4, NPPA, NPY2R, NRG1, NT5M, NTN3, NUDT7, NUP155,
NUP160, NUP188, OBI1, ODAD2, OPA3, OPRL1, OR12D2, OR1F2P, OR2H2, OR52A1, OR7C1, OSGIN2, OTUB2, P2RY2, PAPOLG, PAX9, PCDH1, PDE7B, PIDD1, PKP3, PLAA, PLD2, PLEKHM1, PLP2, PPIB,
PPP2CB, PPY2P, PRCC, PRKAR1B, PRRG2, PRUNE1, PSG11, PSORS1C1, PSORS1C2, PTPN21, PUF60, PVR, PVT1, QRICH1, RAD51B, RASAL2, RAX, RDH8, RFNG, RGSL1, RHO, RIF1, RNF8, ROR2, RPL7A,
RPL9, RPS10, RPS18, SAE1, SARS1, SCNN1D, SEMA7A, SESN1, SGCA, SGK2, SHB, SIRPB1, SLC39A2, SLC67A2, SLC6A13, SLC9A5, SLCO2A1, SMURF1, SNX16, SPAG7, SRF, SRPK1, ST3GAL4, STMN1, STOML1,
STRN, SUPT20H, SYCE1L, SYNGR4, TAAR3P, TAS2R16, TBL1Y, TBX6, TCERG1, TCL6, TEDAR, TERF2IP, TIMELESS, TIMM17A, TLX1, TMEM254, TNR, TOMM40, TRAF2, TRAFD1, TRAPPC11, TRBV10-2, TREX2, TRIB3, TRIM46,
TRIP11, TRMT1L, TSHZ2, TTC22, TUBA8, UBAP2L, UCHL5, UCP3, URB2, USP46, VPS53, WDFY3, WDHD1, WNT10B, ZBTB7B, ZFP64, ZFR2, ZNF197, ZNF335, ZNF35, ZNF408, ZNF614, ZNF79, ZNF8, ZNF839
